K562 GLESATINIB(MGCD265) 10NM 24H
Homo sapiens, Enrichr library Sciplex Drug Perturbation Signatures 2025

Set type: genes differentially expressed after treatment with a drug or compound
Resource: https://jaspar.elixir.no/

Up-regulated or higher (499):
AASDHPPT, ABCC5, ABL2, ABO, ACSM3, ACTR3C, ACVR1, ACYP2, ADGRL1, AFDN, AFTPH, AGAP1, AGAP3, AHCYL1, AKAP9, ALDH1A2, AMFR, ANAPC7, ANKRD17, ANKRD27, ANLN, ANXA4, AP1G1, APPBP2, ARFGEF1,
ARFGEF2, ARHGAP11B, ARHGEF2, ARID1A, ARID4B, ARRB1, ASCC1, ASH1L, ATF7IP2, ATP11B, ATP2B1, BCLAF1, BIRC6, BLMH, BLTP1, BLVRB, BMP7, BRIP1, CAMKK2, CAND1, CASK, CCDC12, CCSER2, CD2AP, CD46,
CDC27, CDC42BPA, CDC42BPB, CDCA8, CELF1, CENPT, CEP128, CEP152, CEP250, CEP350, CEPT1, CHD4, CHD6, CHD9, CHLSN, CHORDC1, CHPT1, CHST11, CLASP2, CLCN3, CLTC, CNDP2, CNOT4, CPPED1, CPQ,
CPSF6, CSNK1A1, CSPP1, CTNNBIP1, CTPS2, CTSD, CUX1, CYFIP1, DDX39B, DEK, DENND6A, DIP2B, DLG5, DMXL2, DNA2, DNAH14, DNAJC1, DNAJC11, DNAJC6, DNAJC8, DNMT1, DOCK2, DOCK8, E2F3, EDEM3,
EEA1, EFL1, EIF2AK3, EIF2B3, EIF3A, EIF3H, EIF4G3, ELF2, EMSY, EPB41, ERBIN, ESR2, ESRRB, EVL, EXOC5, EXOC6, FAM184A, FAM219A, FARS2, FAU, FBXL13, FCHSD2, FKBP14, FNBP1, FNDC3A,
FNDC3B, FOXK1, FOXP1, GAB2, GALNT11, GALNT2, GATAD2A, GATAD2B, GCLC, GNB1, GNGT1, GOLIM4, GOLPH3L, GON4L, GPBP1L1, GRB2, GSPT1, HCFC1, HDAC2, HDAC8, HECTD1, HECTD4, HEPH, HERC4, HIBCH,
HINT1, HNRNPH1, HNRNPR, HSDL2, HSP90AA1, IBTK, ICE2, IDH1, IGF2BP1, IGF2BP3, IGF2R, INO80D, INSR, INVS, IPO11, ISYNA1, ITCH, IWS1, JMJD1C, KANSL3, KATNIP, KAZN, KCNQ5, KDM5B, KIAA0232,
KIF13A, KIF13B, KIF18B, KIF1B, KIF20B, KIF2A, KIF5B, KLC1, KLHL20, KMT2A, KMT2C, KPNA4, KPNA6, KTN1, LARP4, LARP4B, LASP1, LEPROT, LIMS1, LIN28B, LIN9, LLGL2, LMBR1, LOC112694756, LPIN2,
LRCH3, LRP1B, LRRC59, LTAP1, LUC7L, LYPLA1, MACF1, MAML2, MAP2K7, MAP4, MAP4K3, MAPK1, MAPK14, MAPK6, MARF1, MAVS, MED13, MEIOB, MGRN1, MIER1, MINDY3, MLH1, MLXIP, MNT, MOB1B,
MON2, MPHOSPH10, MPHOSPH8, MRPS25, MRTFA, MS4A4E, MSI2, MTMR9, MTREX, MYO1D, MYO1F, N4BP2, NAA25, NAE1, NARS2, NCAPG2, NCOA3, NCOA6, NCOR1, NDUFS1, NEMP1, NFATC3, NHLRC2, NKTR, NLN,
NPEPPS, NQO2, NR3C1, NT5C2, NUCKS1, NUDCD3, NUDT3, NUP153, NUP160, NUP98, ODR4, OFD1, ORAI2, OSBPL8, OSBPL9, OXSR1, PARD3B, PARP1, PCM1, PCMT1, PCNT, PDCD6IP, PDE4A, PDE7A, PDIA6,
PDS5A, PDS5B, PEX14, PHF19, PHF21A, PHLPP1, PHTF2, PIAS1, PIBF1, PICALM, PIEZO1, PIK3CB, PIP4K2A, PKN1, PLA2G12A, PLEKHA2, PMEPA1, PNKP, POLK, POLR3A, POM121, POU2F1, PPIL3, PPM1E, PPP1R12B,
PPP3CC, PPP6R3, PRKRIP1, PRP4K, PSMD13, PSMD5, PTGES3, PTH2R, QPRT, RAB10, RAB11FIP1, RAB28, RAB31, RAB8B, RANBP2, RAP1B, RB1CC1, RBBP6, RBM33, RDX, RERE, RHD, RLF, RNF10, RNF213,
RNF24, RNFT2, RORA, RPL14, RPLP1, RPRD1A, RPRD2, RPS6KC1, RRP12, RSF1, RSRC2, RSRP1, RTF1, RTN3, RTN4, RUNX1, SBNO1, SCAF11, SCAI, SCAND3, SCN9A, SEL1L3, SEM1, SEMA3C, SENP6,
SEPTIN6, SERBP1, SERP1, SFSWAP, SGMS1, SH3GL1, SH3KBP1, SHLD2, SHPRH, SIK2, SIPA1L1, SIPA1L3, SKIC3, SKP1, SLC12A2, SLC25A2, SLC25A25, SLC27A4, SLC39A8, SLC44A5, SMARCC2, SMC4, SMG1, SMG7, SMYD4,
SNRNP200, SOAT1, SON, SORBS1, SOX6, SP3, SPAG9, SPC25, SPPL2A, SPTLC2, SQLE, SRGN, SRP68, SSBP3, SSH2, ST3GAL2, STAU1, STK38, STK40, STON2, STRBP, STRIP2, STX16, STX7, STXBP5,
SUCO, SUPT5H, SYCP2L, SYMPK, TAF1D, TAF3, TANGO2, TBC1D5, TBXA2R, TDRD3, TENM1, TFB2M, TFF1, THOC2, TK1, TM9SF3, TMCC1, TMEM135, TMEM161B, TMEM168, TMEM245, TMEM41B, TMOD3, TNFAIP8, TNNT1,
TNPO3, TNRC6A, TOP6BL, TPM3, TPM4, TPX2, TRAFD1, TRAPPC11, TRAPPC9, TRIM33, TRIM56, TRNAU1AP, TRPC4AP, TSC22D2, TTC28, TUBB, TUBD1, TUT4, TUT7, TXNRD1, TYMS, UBAC1, UBE2D2, UBE2E1, UBE2G1,
UBE2R2, UBE3C, UBR5, UBXN4, UBXN7, UHRF2, UIMC1, UQCC1, UQCRC1, URI1, USP24, USP32, USP34, USP49, USP7, VAPB, VCL, VKORC1L1, VPS13B, VPS26C, VPS41, VPS8, VWA8, WAC, WARS1,
WASL, WDHD1, WDR48, WEE1, WNK1, XRN1, XRRA1, XXYLT1, YES1, ZC3H18, ZFR, ZFYVE9, ZMIZ2, ZNF106, ZNF207, ZNF277, ZNF398, ZNF41, ZNF43, ZNF518A, ZNF609, ZNF638, ZNF800, ZZZ3

Down-regulated or lower (500):
POM121C, ECM1, BSG, ZBTB20, SMARCA4, NCAPG, GPC5, RFWD3, HNRNPD, AGPAT3, NEDD4L, DHX36, EIF2S3, MCAM, REV3L, XPNPEP3, PIK3C3, HSP90B1, RAB3GAP2, GLYR1, UBA52, FANCL, CNOT2, UBE2G2, SLC16A1,
DHCR24, ARIH1, MYB, CEP290, CTSH, FAM178B, MED13L, TRIM24, XRCC2, CCT3, MAP2K5, MBD5, NCAM2, PPP2R5C, KLHL24, DCAF12, PFN1, AGO3, RPL6, TJP1, VIM, NBAS, CEP95, TTC17, RPS11,
SLC25A13, RPL37A, GALNT5, RPS3, PRPSAP2, SLC25A3, H2BC15, ANAPC11, SF3A2, MAP7D3, SLC20A1, TMEM117, METTL8, NCKAP1, EIF2AK1, DYRK1A, SLC7A5, SMCHD1, DRC8, BIN3, ARID1B, EDC3, H2BC11, MGAT5, PTGER3,
CTNNA1, TMEM184B, FLNA, PDIA3, SNRNP40, RHBDD1, VDAC2, ITM2C, CEP44, NSRP1, CLTCL1, PTTG1IP, COL6A5, GART, TNIK, ACSL4, MPC1, HIP1, CPEB3, WIPF2, WSB1, AK8, DARS1, SBF2, PPIB,
MCM4, TIMM17A, MBNL2, RPL28, LPCAT3, PRKAA1, SMPD4, TFRC, ZNF254, PPP6C, HBE1, SRSF11, FBXL20, GMDS, SMURF1, TERF2IP, CLTA, NSD1, SSU72, ENSA, JARID2, ANK3, EXOC4, MORF4L1, SRSF4,
USP45, HMGCS1, UQCC5, MEIS2, AP2A2, DAAM1, GABRG3, DIDO1, NCBP1, LTN1, TMEM209, ARHGAP24, PACSIN2, CREG1, MAN1A2, ST8SIA6, BUB1, RPL30, TNRC18, GNAS, ST3GAL3, IMMP2L, COX8A, LPIN1, GAPDH,
ARMC8, FHIT, MFGE8, STAT5A, DDB1, POTEF, CTSC, CHKA, CANX, ARL13B, MAD1L1, NDUFS4, SEPTIN9, HOOK3, NFIA, HBG1, BCR, POT1, DENND4C, HELB, COPA, PUM1, OCIAD1, SAFB, ADAM17,
FASN, TTC7B, PCLAF, FBXO31, EGFL7, TPST2, IQGAP2, F2RL3, USP15, SH3D19, RABGAP1L, ZEB2, AGPS, SF3A3, TBC1D7, GIGYF2, LRRC4B, UBN2, HERC1, POFUT1, SAMSN1, MFN2, TIMP1, DAND5, CEP85L,
ZNF280D, CCT8, ICA1, COP1, EVI5, FGD6, MBD4, FGF13, RIPK1, VTI1A, UBR4, CLIC1, RBM3, ANXA2, DCUN1D4, CLEC16A, CALR, RABEPK, RPL31, RHCE, RALY, ACTR3B, PPP1CB, CTBP2, UBE4B,
ANKS6, ABCF1, GALNT1, MAN1A1, LSG1, SERINC5, MZT2B, SORCS1, CDKAL1, DGCR2, MEF2C, MMAB, ACACA, RFC2, MIA3, BCOR, TES, PLAGL1, IKZF1, RICTOR, CAMKMT, UBE2L3, STAT5B, NUP210, SNRNP70,
ETNK1, MED27, UBA6, HBG2, IPO7, RPS16, MTOR, PSMD1, S100PBP, FDFT1, SLC38A1, EEF2, MCM9, TM7SF3, GDI2, CA8, BRD4, CDK13, UBE2Q2, TMBIM6, NAMPT, NOL4L, GABPB1, ZNF121, MTFR1,
CASP8AP2, ATP2A2, ETV6, BCAT2, ZMYND8, RHAG, SPRED2, WASF2, PPARGC1B, COXFA4, CPSF2, RINT1, WDR26, RPS12, ABL1, SSRP1, FARP2, EIF1, UBC, SRBD1, BCL2L1, PTPRJ, MDK, EIF5AL1, MICU2,
RAP1A, GYPE, TUSC3, UBTF, GPHN, MITF, FANCI, CAVIN1, TCP1, ASAP1, EWSR1, UBE2Z, RPSA, RNASE3, FAF1, CNTNAP2, EPS15, LCORL, PLEKHA5, SND1, TPCN1, GLRX3, FAM193A, EIF6, RNF38,
TMEM248, PRAME, DCHS2, SUPT6H, ESYT1, AHNAK, TBL1XR1, ELOVL6, ATP5IF1, TAPBP, PSMB1, SNX5, KIFC3, ZMPSTE24, DNAJC9, RPL36, FYB1, TET3, FN1, ARPC5, IMMP1L, TADA3, PTPN7, HS2ST1, LRIF1,
SRSF3, REV1, CCDC6, PPIA, TAF1, IP6K2, KIDINS220, CTR9, ILF2, KDM3B, ATP6V0E1, ATG14, PPME1, DMTF1, ZNF280B, MRTO4, LCLAT1, EYA3, CAB39, CDK5RAP2, ILRUN, EIF4G1, ARB2A, ZYX, RPS8,
MAGT1, PPA2, FBRSL1, CDCA2, RYK, MAZ, P4HB, ASPM, USP9X, TPI1, TNRC6B, PCSK6, ADGRV1, CASP9, DYNC1I2, ZBTB11, PGM3, RIC8B, AFF4, LDHA, TIPIN, TFDP2, FTL, SLC39A3, KCTD20,
PPP1R9B, UBAP2, KRIT1, SETD5, AAGAB, NUDC, GOLGA4, TKT, RAB1A, WDR89, POLR2E, QRSL1, TTC3, LTBP1, MYO18B, TXNIP, DDIT4, ERI1, TCAF1, RPS2, DENND1A, CPED1, NOL9, RNGTT, PTGES2,
PLEKHB2, HSPA5, GABPB2, BAZ2B, TYW1B, HERC2, HNRNPM, AQR, GBE1, MAP2K1, GSE1, LIAS, OTUD7B, MRPL37, LRP12, PRKCB, TMEM38B, GOLGB1, PCSK7, TMC6, PLOD1, PLCL1, TIAL1, RBBP4, SIRAL2,
PTRH2, GALNT15, NMU, KDM5A, UBXN2A, ANO10, EPB41L5, PRKAR2A, OGDH, EIF3I, AGFG1, SPATA17, PIF1, HIC2, RASSF1, ZFPM2, WDR44, PRKD2, FBXO42, PRKRA, DAPK1, CLIP1, CMBL, SSR1, OAZ1,
TOP2A, ACAP2, FER, ENO1, MYCBP2, RPS15, BBX, GATD1, EXT1, RPLP2, FAM13A, BRAF, ADD3, SLC2A3, XPO1, ARL15, GGA2, SMIM44, INTS9, RPS5, CUL4A, IQGAP1, SUMF1, RBL1, CENPP
